Organism: Homo sapiens
Source: Harmonizome dataset Tahoe Therapeutics Tahoe 100M Perturbation Atlas
Set type: drug perturbation
Association: gene-drug perturbation associations by differential expression of gene following drug perturbation
Measurement: gene expression by RNA-seq

Increased expression (100):
- PCBP2 (poly(rC) binding protein 2)
- PPP1R15A (protein phosphatase 1 regulatory subunit 15A)
- KMT2C (lysine methyltransferase 2C)
- ARIH1 (ariadne RBR E3 ubiquitin protein ligase 1)
- SEMA3B (semaphorin 3B)
- GFPT1 (glutamine--fructose-6-phosphate transaminase 1)
- PPDPF (pancreatic progenitor cell differentiation and proliferation factor)
- HSP90AB1 (heat shock protein 90 alpha family class B member 1)
- PTK2 (protein tyrosine kinase 2)
- APLP2 (amyloid beta precursor like protein 2)
- AKAP9 (A-kinase anchoring protein 9)
- HUWE1 (HECT, UBA and WWE domain containing E3 ubiquitin protein ligase 1)
- PABPC1 (poly(A) binding protein cytoplasmic 1)
- TMF1 (TATA element modulatory factor 1)
- MYO1E (myosin IE)
- RSF1 (remodeling and spacing factor 1)
- SETD5 (SET domain containing 5)
- RCOR1 (REST corepressor 1)
- TSC22D2 (TSC22 domain family member 2)
- ARHGAP42 (Rho GTPase activating protein 42)
- UBE2H (ubiquitin conjugating enzyme E2 H)
- COPA (coat protein complex I subunit alpha)
- FXR1 (FMR1 autosomal homolog 1)
- PICALM (phosphatidylinositol binding clathrin assembly protein)
- OXSR1 (oxidative stress responsive kinase 1)
- HIVEP2 (HIVEP zinc finger 2)
- NEBL (nebulette)
- CEMIP2 (cell migration inducing hyaluronidase 2)
- KDM6A (lysine demethylase 6A)
- TTC3 (tetratricopeptide repeat domain 3)
- CADPS (calcium dependent secretion activator)
- IARS1 (isoleucyl-tRNA synthetase 1)
- STC2 (stanniocalcin 2)
- MKRN1 (makorin ring finger protein 1)
- COG5 (component of oligomeric golgi complex 5)
- NRP1 (neuropilin 1)
- EPS8 (EGFR pathway substrate 8, signaling adaptor)
- ZSWIM6 (zinc finger SWIM-type containing 6)
- UBN2 (ubinuclein 2)
- FOS (Fos proto-oncogene, AP-1 transcription factor subunit)
- RBM6 (RNA binding motif protein 6)
- HSPA9 (heat shock protein family A (Hsp70) member 9)
- FOSB (FosB proto-oncogene, AP-1 transcription factor subunit)
- CDK2AP2 (cyclin dependent kinase 2 associated protein 2)
- MKLN1 (muskelin 1)
- DIAPH1 (diaphanous related formin 1)
- ARHGEF12 (Rho guanine nucleotide exchange factor 12)
- VEGFA (vascular endothelial growth factor A)
- BRD2 (bromodomain containing 2)
- CNOT1 (CCR4-NOT transcription complex subunit 1)
- CCNL1 (cyclin L1)
- MTMR3 (myotubularin related protein 3)
- SEC31A (SEC31 homolog A, COPII component)
- EIF5 (eukaryotic translation initiation factor 5)
- ABCA1 (ATP binding cassette subfamily A member 1)
- CTNNA1 (catenin alpha 1)
- SIK3 (SIK family kinase 3)
- PGK1 (phosphoglycerate kinase 1)
- TIPARP (TCDD inducible poly(ADP-ribose) polymerase)
- INSIG1 (insulin induced gene 1)
- SEPTIN9 (septin 9)
- GOLGB1 (golgin B1)
- SETX (senataxin)
- RYBP (RING1 and YY1 binding protein)
- CSNK1A1 (casein kinase 1 alpha 1)
- UBC (ubiquitin C)
- ADIPOR2 (adiponectin receptor 2)
- SMAD2 (SMAD family member 2)
- WAC (WW domain containing adaptor with coiled-coil)
- TJP1 (tight junction protein 1)
- RAB7A (RAB7A, member RAS oncogene family)
- UBR5 (ubiquitin protein ligase E3 component n-recognin 5)
- DNAJC3 (DnaJ heat shock protein family (Hsp40) member C3)
- BCLAF1 (BCL2 associated transcription factor 1)
- ABTB2 (ankyrin repeat and BTB domain containing 2)
- ZFP36 (ZFP36 zinc finger CCCH-type)
- ZFAND3 (zinc finger AN1-type containing 3)
- MTHFD2 (methylenetetrahydrofolate dehydrogenase (NADP+ dependent) 2, methenyltetrahydrofolate cyclohydrolase)
- P4HB (prolyl 4-hydroxylase subunit beta)
- KDM4C (lysine demethylase 4C)
- TAOK1 (TAO kinase 1)
- HNRNPDL (heterogeneous nuclear ribonucleoprotein D like)
- VPS41 (VPS41 subunit of HOPS complex)
- POTEF (POTE ankyrin domain family member F)
- CLDN4 (claudin 4)
- ACSL3 (acyl-CoA synthetase long chain family member 3)
- LRRFIP2 (LRR binding FLII interacting protein 2)
- JARID2 (jumonji and AT-rich interaction domain containing 2)
- ASH1L (ASH1 like histone lysine methyltransferase)
- NCEH1 (neutral cholesterol ester hydrolase 1)
- CARMIL1 (capping protein regulator and myosin 1 linker 1)
- ADAM10 (ADAM metallopeptidase domain 10)
- FTH1 (ferritin heavy chain 1)
- FHIP1A (FHF complex subunit HOOK interacting protein 1A)
- ANKIB1 (ankyrin repeat and IBR domain containing 1)
- HERC4 (HECT and RLD domain containing E3 ubiquitin protein ligase 4)
- RNPS1 (RNA binding protein with serine rich domain 1)
- CDK13 (cyclin dependent kinase 13)
- CPNE1 (copine 1)
- COG6 (component of oligomeric golgi complex 6)

Decreased expression (100):
- PTMA (prothymosin alpha)
- TMSB10 (thymosin beta 10)
- KRT8 (keratin 8)
- FTL (ferritin light chain)
- TPT1 (tumor protein, translationally-controlled 1)
- DCBLD2 (discoidin, CUB and LCCL domain containing 2)
- HSPA5 (heat shock protein family A (Hsp70) member 5)
- RPL35A (ribosomal protein L35a)
- ACTN4 (actinin alpha 4)
- GNAS (GNAS complex locus)
- RPS21 (ribosomal protein S21)
- RPL23 (ribosomal protein L23)
- CALM2 (calmodulin 2)
- CTNNB1 (catenin beta 1)
- GPRC5A (G protein-coupled receptor class C group 5 member A)
- SDC4 (syndecan 4)
- ARL6IP1 (ARL6 interacting reticulophagy regulator 1)
- ANXA2 (annexin A2)
- RPLP1 (ribosomal protein lateral stalk subunit P1)
- IER3 (immediate early response 3)
- B4GALT5 (beta-1,4-galactosyltransferase 5)
- STAT1 (signal transducer and activator of transcription 1)
- YWHAB (tyrosine 3-monooxygenase/tryptophan 5-monooxygenase activation protein beta)
- RPL32 (ribosomal protein L32)
- RPS27A (ribosomal protein S27a)
- SDK1 (sidekick cell adhesion molecule 1)
- S100A10 (S100 calcium binding protein A10)
- PTPRN2 (protein tyrosine phosphatase receptor type N2)
- RPL19 (ribosomal protein L19)
- STT3B (STT3 oligosaccharyltransferase complex catalytic subunit B)
- RPL12 (ribosomal protein L12)
- RPS19 (ribosomal protein S19)
- H1-0 (H1.0 linker histone)
- LAMB3 (laminin subunit beta 3)
- RPL37A (ribosomal protein L37a)
- RPLP2 (ribosomal protein lateral stalk subunit P2)
- RNF43 (ring finger protein 43)
- IRF2BP2 (interferon regulatory factor 2 binding protein 2)
- MAML2 (mastermind like transcriptional coactivator 2)
- RAD21 (RAD21 cohesin complex component)
- SERINC5 (serine incorporator 5)
- PRELID2 (PRELI domain containing 2)
- CCND1 (cyclin D1)
- KDM3A (lysine demethylase 3A)
- RPL18 (ribosomal protein L18)
- PLAUR (plasminogen activator, urokinase receptor)
- HMGB2 (high mobility group box 2)
- ACTG1 (actin gamma 1)
- FRMD5 (FERM domain containing 5)
- RPL13A (ribosomal protein L13a)
- ARFGEF2 (ARF guanine nucleotide exchange factor 2)
- RPL28 (ribosomal protein L28)
- RPS3 (ribosomal protein S3)
- RPL8 (ribosomal protein L8)
- KRT18 (keratin 18)
- RPS6 (ribosomal protein S6)
- ITGB1 (integrin subunit beta 1)
- OSBPL3 (oxysterol binding protein like 3)
- TMSB4X (thymosin beta 4 X-linked)
- RPS24 (ribosomal protein S24)
- RPL31 (ribosomal protein L31)
- RPL37 (ribosomal protein L37)
- HNRNPH1 (heterogeneous nuclear ribonucleoprotein H1)
- HNRNPA2B1 (heterogeneous nuclear ribonucleoprotein A2/B1)
- NPM1 (nucleophosmin 1)
- MYL12B (myosin light chain 12B)
- PMEPA1 (prostate transmembrane protein, androgen induced 1)
- CSE1L (chromosome segregation 1 like)
- RPL11 (ribosomal protein L11)
- ATP5F1E (ATP synthase F1 subunit epsilon)
- ARHGAP5 (Rho GTPase activating protein 5)
- ARF1 (ARF GTPase 1)
- RPL26 (ribosomal protein L26)
- CDCP1 (CUB domain containing protein 1)
- IMMP2L (inner mitochondrial membrane peptidase subunit 2)
- RPL4 (ribosomal protein L4)
- SQSTM1 (sequestosome 1)
- EPCAM (epithelial cell adhesion molecule)
- NKD1 (NKD inhibitor of Wnt signaling pathway 1)
- ADAM19 (ADAM metallopeptidase domain 19)
- RPL34 (ribosomal protein L34)
- BZW1 (basic leucine zipper and W2 domains 1)
- G3BP1 (G3BP stress granule assembly factor 1)
- CEMIP (cell migration inducing hyaluronidase 1)
- RPS11 (ribosomal protein S11)
- SEPTIN7 (septin 7)
- YWHAZ (tyrosine 3-monooxygenase/tryptophan 5-monooxygenase activation protein zeta)
- OLA1 (Obg like ATPase 1)
- DDX5 (DEAD-box helicase 5)
- MACC1 (MET transcriptional regulator MACC1)
- ZNF217 (zinc finger protein 217)
- HNRNPU (heterogeneous nuclear ribonucleoprotein U)
- SMC4 (structural maintenance of chromosomes 4)
- HMGB1 (high mobility group box 1)
- HOXB3 (homeobox B3)
- WSB1 (WD repeat and SOCS box containing 1)
- SLC38A1 (solute carrier family 38 member 1)
- VOPP1 (VOPP1 WW domain binding protein)
- DNTTIP1 (deoxynucleotidyltransferase terminal interacting protein 1)
- KDM7A (lysine demethylase 7A)

Gene list: Clobetasol propionate_SW1417
Clobetasol propionate perturbation in SW1417 cell line (Tahoe Therapeutics)
